# Benproperine (phosphate)_HS-578T

Organism: Homo sapiens
Source: Harmonizome dataset Tahoe Therapeutics Tahoe 100M Perturbation Atlas
Set type: drug perturbation
Association: gene-drug perturbation associations by differential expression of gene following drug perturbation
Measurement: gene expression by RNA-seq

Benproperine (phosphate) perturbation in HS-578T cell line (Tahoe Therapeutics)

Increased expression (100):
IGFBP3, CXCL8, NALF1, TRIO, ATP13A3, RBMS3, SPOCK1, COL6A3, ADAMTS6, CADM1, PDE10A, SEMA5A, ASAP1, SERPINE1, ADAM9, ROBO1, BBX, GSK3B, EDIL3, F3, NKAIN3, FNDC3B, MBNL1, PRR16, SMYD3,
PPP3CA, IMMP2L, NEDD4L, TENT5A, LPP, HYCC1, UBR5, BNC2, TBL1XR1, AKT3, KIRREL3, IGF2BP2, NECTIN3, JARID2, CDK6, PIAS2, UAP1, SOD2, ELL2, MMAB, DCBLD2, PTPN14, POSTN, TRPS1, VEGFC,
SRGAP1, HMCN1, MSI2, RICTOR, EXOC4, ACTR3, PTPRJ, KCNMA1, SLC5A3, FTH1, UBE2E2, GBE1, MAML2, TM9SF3, TIMP3, ZFPM2, FOXP1, DLG1, BIRC6, ZFAND3, TENM3, KLF6, ERO1A, DLC1, COG5,
PAWR, GJA1, ZNF148, PTPRG, EPS15, ABI3BP, SNX9, ABCA1, ZNF644, BCAT1, FBXW7, FAT1, GRIK5, UBE2E1, KCNQ5, GCLM, DPYD, MYO10, TES, FMNL2, PDIA3, CCN2, NAV3, CCDC91, PHLDA1

Decreased expression (100):
MT2A, VIM, GAPDH, NDRG1, HSP90B1, VEGFA, HSPA5, TGFBI, CD44, RPS8, PTMA, FN1, MYH9, RPS6, ITGA2, WWTR1, EIF1, TPM4, LOXL2, STC1, TMSB10, RRBP1, ACTG1, RPL7, CALR,
CANX, RPS2, LDHA, RPL11, SPARC, NPM1, S100A9, FTL, B2M, RAB2A, ENO1, ZBTB38, BNIP3L, IGFBP7, STAT1, MARCKS, LGALS1, RPL37A, HLA-B, MTDH, SMAD3, TFPI, MT1X, GOLGB1, RPL26,
RPL30, RPLP2, RPL35A, TPT1, RPS19, RPL19, RPS3, RPS13, MYO9B, RPL8, CSNK1A1, RACK1, EEF2, RPL5, IFI6, RPS12, PABPC1, ANXA2, RPL12, ARFGAP3, RPS27A, KMT2E, TAF1D, IER3, PLOD2,
ECE1, RPL17-C18orf32, TTC3, CAVIN1, GFPT2, ERRFI1, NAP1L1, SEPTIN7, ST3GAL1, ZSWIM6, RPL32, LTBP1, NAMPT, RPL9, COL1A1, PLEC, DSTN, TOP2A, RIGI, PDIA5, LIMS1, RAB1A, LRRFIP1, LMNA, MICAL2
